# Klf hr forced cutoff ht, PMC5390390 (Table1)

Organism: Homo sapiens
Source: Enrichr library Table Mining of CRISPR Studies
Set type: hits from tables of published CRISPR screens

Genes (13):
FRK, APC2, MITD1, TCTN2, CDKN3, ARMC7, KLF13, RILPL2, NLGN2, GPR161, MEX3A, WDFY2, ARHGAP39

Study: PMC5390390
